GPR34 knockdown 96h PC3
Homo sapiens, Enrichr library L1000 Kinase and GPCR Perturbations

Set type: genes differentially expressed after knockdown, knockout, mutation or overexpression of the named gene
Resource: https://clue.io/

Up-regulated or higher (300):
AAGAB, ACAN, ACD, ACTL6B, ADAM11, ADAMTS7, ADD1, ADGRL3, ADRB1, AGTPBP1, AK1, ALOX5, ANGEL1, AP2B1, APLP1, AQP9, ARFIP1, ARHGEF1, ARHGEF38, ARL4D, ARNT, BIN3-IT1, BRSK2, C12orf43, C1orf116,
C1QL1, C22orf31, C2orf42, CABIN1, CACNA1F, CACNA1I, CALD1, CAMK1G, CAMK2A, CAMKK2, CAMKV, CAMSAP1, CASKIN2, CBFA2T2, CCDC144A, CCDC70, CCDC87, CCNG2, CD47, CD7, CDC25B, CDKN2B, CDKN2D, CEACAM4, CHN1,
CNPPD1, CNPY3, COG2, COPE, COPS6, CPLX2, CROCC, CRTC1, CRYGA, DCAF11, DDX49, DENND6B, DGCR5, DIABLO, DKFZP434A062, DLG1, DLGAP2, DLX2, DNAJB2, DNM2, DRC11, DRD2, DTNB, DYM, ECHDC3,
EIF2AK1, ELL, EPN1, EPN2, ERICH1, EXTL1, FAM153A, FAM174B, FAM182B, FAM53B, FASTKD5, G3BP2, GABRB3, GATAD2A, GDF9, GEMIN4, GFI1, GFRA2, GID8, GP9, GPC5, GPR12, GPX1, GRIN1, GRK2,
GRM3, GSR, GTPBP1, GTPBP2, H2AX, HAND2, HCFC1R1, HDLBP, HEYL, HMGB3P1, HOXC13, HRH3, HS6ST1, HSD17B7, HSPB1, HTR3B, HTRA1, HUWE1, IFRD1, IFT122, IFT22, IGKC, IGKV1-5, INO80B, IQCK,
IRF3, ISOC2, JAKMIP2, JUNB, KCNC1, KCNH1, KCNJ5, KCNQ4, KIF2C, KLF17P1, KRIT1, KSR1, LHX2, LIMA1, LIMK2, LIN7A, LOC100131510, LOC100272228, LRRC36, LRRFIP1, LUZP4, LYPLA2, MACROH2A2, MAEA, MAP1S,
MAP2K4, MAP3K10, MAP3K4, MBD1, MBTPS1, MED27, MED9, METTL4, MINK1, MKNK1, MKRN2, MLLT3, MRPL2, MUC8, MVP, MYBPC3, MYL12B, MZF1, NECTIN2, NELFA, NF1, NLGN3, NNAT, NPFFR1, NPRL3,
NR3C1, NR6A1, NSD3, NUDT21, OGA, OPRPN, PACC1, PAX1, PAX7, PCDHB12, PDE4DIP, PFN1, PIGZ, PISD, PIWIL2, PJA1, PLA2G6, PLCB2, PLCH2, PLEKHA6, PLEKHA8P1, PLP2, PNPO, POR, POU2F2,
PPIL6, PPP1CA, PPP1R10, PPP1R2C, PPP4C, PPP6R2, PRRC2A, PSMA3, PTGES2, PUM1, RAB31, RAP1GDS1, RCE1, RFC4, RGS6, RGS7, ROM1, RPL10, RPL10A, RPL12, RPL17, RPL37, RPL7A, RPLP2, RPP25,
RPRD1A, RPS23, RPS4X, RPSA, RSPH6A, SBF1, SCN11A, SCO2, SH2D2A, SH3BP2, SHMT1, SHQ1, SIGLEC6, SLC10A2, SLC12A5, SLC13A4, SLC24A2, SLC28A1, SLC35H1, SLC52A2, SLC5A2, SMARCA5, SMCP, SNAPC2, SP2,
SPEF1, SPG11, SRRT, SRSF2, SSNA1, STAM, STK38, SUN2, SUSD6, TACR1, TCF7, TCP1, TCP10L, TLR6, TMEM238L, TMEM59L, TNK2, TOM1L2, TP53TG5, TPM4, TRAPPC10, TRIM31, TSC22D3, TSPY1, TSR2,
TTK, TUBB4A, U2AF2, UBE3C, UBE4B, UNKL, UTY, VAMP5, VEGFA, VGLL1, VPS53, WDR45, WDTC1, WIZ, WNT16, WT1-AS, YBX3, ZC3H3, ZIM2, ZNF335, ZNF586, ZNF668, ZNF76, ZNF768, ZZEF1

Down-regulated or lower (300):
A1CF, ACAP2, ACOXL, ACRV1, ADA2, ADAM5, ADCY10, ADGRV1, ADRA1B, AKAP6, AKIRIN2-AS1, ALDH8A1, ANAPC13, ANKRD7, ANP32CP, AP3M2, ASCL2, ASPM, ATP6V0A2, B3GALT1, B3GALT5, B4GALT4, BAIAP2L2, BCL2L11, BLOC1S1,
BPESC1, CABP2, CALM2, CAPN10, CARHSP1, CBARP, CBLN1, CD28, CD38, CDC14A, CDC25C, CDCA3, CDH9, CDY1, CELA3A, CFAP68, CHAF1A, CHRNB4, CLCA3P, CLCC1, CLDND1, CLEC11A, CLEC4E, COL1A1, COLEC10,
CRADD, CREBBP, CRELD2, CT62, CTAGE1, CTAGE11P, CYP20A1, CYP2R1, DCTN5, DDX19A, DGKE, DIAPH2-AS1, DNMT3L, DSC1, EDN1, EDN3, EIF3H, EIF5B, ELF1, ELK4, ENOPH1, EPHA5, ERI2, ERP44, FABP2,
FABP4, FANCI, FASTKD2, FBXO4, FBXO42, FGF3, FLJ13224, FLT3LG, FNTA, FOXE3, FOXL1, FXN, GAB1, GAL3ST1, GARNL3, GFRA1, GJA4, GP5, GPR107, GPR68, GRTP1, GTPBP10, GUCA2B, GYG1, H2BC13,
H2BC17, HAND1, HEMK2, HHLA2, HNF1A, HPSE2, IFNA10, IFNA5, IFNA6, IFNAR1, IL22, IL27RA, IL36G, INSIG2, IPO9, IRX4, JAK3, KCNK13, KCNK7, KDM4B, KHDC4, KIAA1549L, KLF3-AS1, KRT37, KRTAP1-3,
KRTAP9-9, LAD1, LBR, LCAT, LEP, LIMD1, LINC00837, LINC01711, LINS1, LOC100127886, LOC100507619, LOC1720, LYN, MAGEA8, MAGEB1, MAGEC2, MANBA, MAP3K14, MAPKAPK5-AS1, MCF2L2, MCM3AP, MEAK7, MED16, METTL17, MGC4859,
MINDY2, MLH1, MLNR, MMP27, MMS19, MORC1, MOS, MROH9, MRPS14, MSH4, MSL1, MTMR4, MTMR7, MTNR1A, MYO1A, MYO7B, NAA35, NACA2, NCKIPSD, NCLN, NDUFS8, NEDD8, NEK7, NELL1, NKIRAS2,
NOX3, NPHP1, NPRL2, NPY2R, NR2F2, NRF1, NRG2, NSUN7, NUP58, OCLM, OLAH, OR1A2, OR2F2, OR3A2, OR5I1, P2RX4, P2RY10, PA2G4, PAPOLB, PCDH11X, PCMT1, PF4V1, PLA2G2F, POLR2K, POSTN,
PPM1G, PPP2R5A, PRKN, PRO2012, PROS1, PRPS1L1, PTH, PTPN9, PTTG2, PVT1, PYGO1, RANBP1, RAVER2, RCAN3, RFC5, RND2, RNF114, RP2, RPS2P45, RPS6KA6, RRH, RRP15, RRS1, SAP130, SCFD1,
SCN2B, SCN5A, SCRT1, SECTM1, SENP6, SERPINB9, SF3A3, SH2D3A, SH3GLB1, SH3TC2, SHCBP1L, SLC15A1, SLC25A30, SLC25A31, SLC2A11, SLC2A2, SLC5A4, SLC5A5, SLC6A2, SLCO5A1, SMG6, SMG7-AS1, SMYD2, SOCS2, SOX11,
SOX30, SOX4, SP100, SPO11, ST8SIA2, STAP2, STIL, STK16, STXBP6, SYCE1L, TAF6L, TAS2R7, TAS2R8, THUMPD2, TMEM87A, TRAV8-3, TRIP12, TRMT61A, TRPC5, TRPC6, TRPM3, TSBP1, TTPAL, TXNRD1, TXNRD2,
TYW1, UBA3, UBE3A, UBR5, UBR7, USP49, UTF1, WASHC4, WDCP, WRAP73, XYLB, YY1AP1, YY2, ZC3H13, ZFYVE21, ZIC4, ZNF214, ZNF263, ZNF267, ZNF3, ZNF343, ZNF674, ZNF749, ZNF780B, ZNF835
